CRCGN015_MCF10A.TP53.M_24H:A04
Homo sapiens, Harmonizome dataset Carcinogenome Chemical Perturbation Carcinogenicity Signatures

DMSO perturbation at 24 h in MCF10A.TP53.M (Carcinogenome)

Set type: small molecule perturbation
Association: gene-small molecule perturbation associations by differential expression of gene following small molecule perturbation
Measurement: gene expression by L1000 assay

Increased expression (29):
- TBX2 (T-box transcription factor 2)
- PPP1R13B (protein phosphatase 1 regulatory subunit 13B)
- HSD17B11 (hydroxysteroid 17-beta dehydrogenase 11)
- FKBP14 (FKBP prolyl isomerase 14)
- CASP2 (caspase 2)
- KCTD5 (potassium channel tetramerization domain containing 5)
- RRS1 (regulator of ribosome synthesis 1)
- PEX11A (peroxisomal biogenesis factor 11 alpha)
- HERC6 (HECT and RLD domain containing E3 ubiquitin protein ligase family member 6)
- TLCD3A (TLC domain containing 3A)
- FCHO1 (FCH and mu domain containing endocytic adaptor 1)
- SLC37A4 (solute carrier family 37 member 4)
- MAMLD1 (mastermind like domain containing 1)
- POLD4 (DNA polymerase delta 4, accessory subunit)
- GMPS (guanosine monophosphate synthase)
- ZNF124 (zinc finger protein 124)
- ZBTB5 (zinc finger and BTB domain containing 5)
- POGLUT2 (protein O-glucosyltransferase 2)
- ABL1 (ABL proto-oncogene 1, non-receptor tyrosine kinase)
- TIMM17B (translocase of inner mitochondrial membrane 17B)
- DNTTIP2 (deoxynucleotidyltransferase terminal interacting protein 2)
- TIPRL (TOR signaling pathway regulator)
- SREK1IP1 (SREK1 interacting protein 1)
- CHN1 (chimerin 1)
- DCTPP1 (dCTP pyrophosphatase 1)
- TBCCD1 (TBCC domain containing 1)
- HACL2 (2-hydroxyacyl-CoA lyase 2)
- ANKRD36C (ankyrin repeat domain 36C)
- ZNF232 (zinc finger protein 232)

Decreased expression (24):
- LDHD (lactate dehydrogenase D)
- COTL1 (coactosin like F-actin binding protein 1)
- ITGAE (integrin subunit alpha E)
- CLPX (caseinolytic mitochondrial matrix peptidase chaperone subunit X)
- TUBB6 (tubulin beta 6 class V)
- WASHC4 (WASH complex subunit 4)
- ACAA1 (acetyl-CoA acyltransferase 1)
- MAPK13 (mitogen-activated protein kinase 13)
- CDKN1B (cyclin dependent kinase inhibitor 1B)
- CD81 (CD81 molecule)
- PTK2 (protein tyrosine kinase 2)
- TP53RK (TP53 regulating kinase)
- MRPL42 (mitochondrial ribosomal protein L42)
- ATP5F1E (ATP synthase F1 subunit epsilon)
- ISCU (iron-sulfur cluster assembly enzyme)
- MED13L (mediator complex subunit 13L)
- MRPS33 (mitochondrial ribosomal protein S33)
- CAPZA2 (capping actin protein of muscle Z-line subunit alpha 2)
- RPS27L (ribosomal protein S27 like)
- TIMP1 (TIMP metallopeptidase inhibitor 1)
- QDPR (quinoid dihydropteridine reductase)
- CYP1A1 (cytochrome P450 family 1 subfamily A member 1)
- PCNP (PEST proteolytic signal containing nuclear protein)
- CEP43 (centrosomal protein 43)
